PF-06260933_SW 1271
Homo sapiens, Harmonizome dataset Tahoe Therapeutics Tahoe 100M Perturbation Atlas

PF-06260933 perturbation in SW 1271 cell line (Tahoe Therapeutics)

Set type: drug perturbation
Association: gene-drug perturbation associations by differential expression of gene following drug perturbation
Measurement: gene expression by RNA-seq

Increased expression (100):
PRKCA PLOD2 MACF1 BIRC3 LRRFIP1 PABPC1 ZSWIM6 KCNMA1 DTNA SLC4A7 ERO1A ABTB2 FNDC3B SRRM2 NAV3 HIVEP2 SLC2A3 HNRNPH1 PGK1 RABGEF1 LDHA EXT1 MCTP1 UBE2E2 CALM1
ATXN1 BRD2 PPP1R15A MSANTD3 GOLGB1 FLNB INTS6 MSN MAP2K1 DDX5 GLS2 BIRC6 RBM39 HLA-A PLAUR P4HA1 CAPRIN2 DCBLD2 LUC7L3 ERRFI1 VEGFA SF3B1 RALY GPBP1 AGAP1
RPS3 BNIP3L BRD4 MAP4K5 TIMP1 WSB1 NDRG1 NAV2 TTC17 ANKRD36 ARL15 PITPNC1 SMAD3 CNNM4 ITGA6 ANXA5 ATP13A3 PDIA6 ERC1 ACTN1 NUP58 BRIP1 PRELID2 TFRC ACTG1
BIRC2 PALM2AKAP2 HM13 UMAD1 MARCHF3 BHLHE40 SEC24A GPATCH2L MAP1B PPFIA1 PABPN1 PSMD14 NFAT5 EEF2 EIF4G1 UBE2E1 AREG FMNL2 PHLDA2 HPCAL1 EIF5 ELOVL7 QTMAN FN1 EGR1

Decreased expression (100):
GAPDH, VIM, GNAS, PTMA, HILPDA, TAF1D, TXNRD1, ANXA2, PHLDB2, CANX, NUCKS1, TPT1, ANKRD28, RBPJ, RPLP0, NCOA6, TOP2A, BSG, ZBTB38, SMYD3, SOD2, AP3B1, PNRC1, SMC4, RPS23,
ARHGEF28, TMSB10, MBNL1, RPL32, DEK, ZMYND8, NF1, TPX2, SEPTIN7, RPL4, HSPA5, KIF5B, YBX3, GOLT1B, LCORL, ANLN, SPAG9, LPP, RPL12, ZNF609, NCOR1, CENPF, ECT2, NSD2, NCAPD2,
DERA, GLG1, SERPINE1, LATS2, EFNA5, ARL6IP1, SSH2, TUBB, NUSAP1, SREK1, MKLN1, SGO2, KIAA1328, TXNIP, APOLD1, MARCHF6, RPL11, ITCH, TUT4, VEZT, CALM2, RPLP1, EIF4A1, RPL34, ASH1L,
DYNC2H1, HMGB1, OGA, TPM4, PRR11, TCF12, ETV6, MATR3, CAPN7, CNOT4, CFH, TCERG1, SRGAP1, NKTR, HMMR, ATM, HNRNPA2B1, RPS8, ATF7IP, SLC7A11, PHIP, AVL9, UBB, STARD13, ZC3H6
